# Oncogene-Dependent Stromal Reciprocal Signalling GSE70351 1

Organism: Mus musculus
Source: Enrichr library RNAseq Automatic GEO Signatures Mouse
Set type: genes differentially expressed between conditions of a GEO RNA-seq study

Up-regulated or higher (250):
Abcc1, Acp6, Adarb2, Adm2, Agpat1, Akr1b1, Aldh18a1, Aldh1l2, Angptl6, Ankrd1, Areg, Arl14ep, Asns, Atf4, Atf5, Atf6, Atxn2l, Axl, Bcap29, Bcat1, Bcl2l15, Bdnf, Bhlhe41, Brsk1, Bst2,
C9orf72, Ca12, Cars1, Ccn1, Ccn2, Cdkn1a, Cdkn2b, Cdr2l, Cebpb, Cflar, Chac1, Ciart, Cisd3, Cited2, Cobl, Cpne1, Csf1, Csf3, Csnk1e, Cth, Cxcl1, Cxcl5, Cyb5r1, Cyp39a1, Ddah1,
Ddit3, Ddit4, Dhrs7, Dusp5, Dusp6, Egr1, Eif2s2, Eif4ebp1, Eno3, Epha2, Epha4, Ercc1, Ereg, Ern1, Ero1a, Errfi1, Extl1, F2r, F3, Fam110c, Fastk, Fbln2, Flnc, Flywch2, Fn1,
Fosl1, Fosl2, Fyn, Gadd45a, Gadd45b, Gars1, Rgs16, Ghr, Gja1, Gjb4, Gm5460, Gm8730, Gpt2, Grina, Gstm5, H2-K1, Hax1, Hbegf, Hcfc1r1, Herpud1, Hmga2, Hmox1, Htra1, Iah1, Iars1,
Ier3, Ifi27, Ifrd1, Igfbp3, Il1a, Inhba, Ip6k2, Itga3, Jdp2, Kcnn3, Kctd11, Kdelr3, Kdm6b, Klf6, Krtcap2, Lgals2, Lgr6, Lhfpl2, Lif, Lonp1, Lpin1, Lrrc8d, Ly6a, Mapk6, Mars1,
Mcub, Mib2, Mllt11, Mme, Mmp13, Mr1, Mrc1, Mtbp, Mthfd1l, Mthfd2, Mthfr, Nars1, Nfe2l1, Nfkbiz, Myc, Nr1d1, Odc1, Otub2, Oxnad1, P4ha1, Pck2, Pdgfra, Pfkp, Phf10, Phgdh,
Pim3, Pla2g4a, Plat, Plin2, Plk2, Pmm1, Pold4, Prl2c2, Prl2c3, Prpf40b, Prss22, Psat1, Psmd8, Psph, Ptges, Pgf, Ptgs2, Ptpn22, Lars1, Pvr, Pycr1, Rack1, Ranbp3l, Rangrf, Rbpms,
Rdm1, Reep6, Rhbdd1, Rnd1, Rnf39, RP24-560O24.2, Rpl23a, Rpl26, Rpl31-ps8, Rpl35rt, Rpl36, Rpl37rt, Rpl38, Rpl39, Rpl41, Rps20, Rps29, Rps5, Rpsa, Rras2, Rusc2, S100a7a, Sars1, Sema3c, Serpinb6b,
Serpinb9, Serpine1, Sertad2, Sesn2, Sft2d2, Sh3bp5l, Sh3kbp1, Shmt2, Slc16a3, Slc1a4, Slc1a5, Slc30a1, Slc3a2, Slc6a9, Slc7a1, Slc7a5, Slc9a2, Snai2, Socs2, Sox4, Sprr2h, Spry2, St3gal1, Steap1, Stom,
Tcim, Tgif1, Tigit, Timp1, Tiparp, Tmem198b, Tnfaip3, Tnfrsf22, Tpd52l1, Trib3, Tsc22d3, Twist2, Txnip, Uchl1, Unc13d, Uqcrq, Vegfa, Vldlr, Wipi1, Yars1, Ypel3, Zc3h10, Zfand2a, Zfp697, Zfpm2

Down-regulated or lower (250):
Nrp1, Hadhb, Vsig1, Dnajb4, Sult1c2, Lars2, Rflnb, Gm12895, Plek2, Pparg, Paqr8, Fut8, Clu, Pde3b, GM15662, Rbp2, Cltb, Gipc2, Ift54, Pola1, Dsg2, Muc5b, Plekhh1, Ncoa4, Tm4sf20,
Pir, Pdzk1ip1, Tff2, Ahcyl2, Ugt2b34, Oprd1, Tmprss2, Atp8b1, Syt13, Rnf8, Pdgfa, Pik3c2g, Clic6, Ndnf, Klf4, Man1a2, Lpgat1, Plekha6, Enpp2, Thbs1, Mal, Sorl1, Apoe, Mki67, Csrp2,
F5, Cd38, Ccne2, Oat, Gsta1, Kbtbd11, Kitl, Cyp2c65, Sgms1, Nptx1, Foxq1, Asb13, Prom1, Stra6, Serpinb1a, Itga1, Adap1, Abcb7, Pin4-ps, Sri, Atp8a1, Shroom3, Fam111a, Ddc, Ccna2,
Hr, Rev3l, Pclaf, Lima1, Asph, Gsta4, Homer2, Mmp15, Papss1, Jag1, Pea15a, Dennd4c, Mtss1, Samd9l, Slc44a1, Hmgb3, Dhrs3, Palmd, Mgst3, Poglut3, Glul, Ppl, Frk, Fgf1, AA986860,
Uhrf1, Gpd2, Dsc2, Anxa10, Ociad2, Pfn2, Fgd4, Gprc5c, Zfp704, Anxa8, Hhex, Ctsh, Rab11fip4, Slc26a2, Slc40a1, Itgb3, Atp1b1, Fermt1, Mecom, Zbed4, Dek, Nrk, Lcor, Tjp3, Gsto1,
Kif12, Cftr, Ihh, Sgms2, Onecut3, Erbb3, Galns, Anks6, Sptssb, Aqp1, Dnajc10, Itgb4, Irf6, Ddit4l, Erbb2, Plekha7, Ifi27l2b, Golm1, Myo5c, Mycn, Mcm4, Tgm2, Gpd1, Suox, Smad3,
Cracdl, Fam3d, Slc39a10, Sgpp2, Galnt4, Cyp4b1, Bard1, Acnat1, Rhou, Krt79, Scamp5, Mbp, Clspn, Aldh1l1, Cp, Slfn9, Ccne1, Sprr2a1, Kcnj11, Itgb6, Twsg1, Ifngr2, Esrp2, Rnf103, Jak2,
Slc37a1, B4galt6, RP23-402O17.1, Fam3c, Cerk, Pgap1, Rbm12, Atad2, Hnrnpm, Fut2, Ctse, Dnajb13, Slc35e3, Itih2, Gm12896, Gpd1l, Tff1, Gsn, Ern2, Depp1, Slc35d1, Hmgb2, Vtcn1, Lipa, Spag5,
Dmbt1, Sprr2a3, Slc44a4, Ak3, Muc5ac, Rabgap1l, Rrm2, Myo7b, Mcm6, Spock3, Fam53b, Tcf23, Mpzl2, Fnbp1l, Ripply3, Coro2a, Kank3, Vil1, Cldn2, Arrb1, Skp2, D630003M21Rik, Ppp1r12a, St3gal5, Fbxo5,
Slc26a9, Igdcc4, Abcc8, Notch1, Ptpn3, Nepn, Sh2d4a, Ikbkg, Elf3, Bace2, Tspan13, Fkbp5, Wdhd1, Sprr2a2, Elapor1, Cnot6l, Marcks, Fgd6, Sult1d1, Rab27b, Marveld2, Dennd11, Iqgap2, Slc16a10, Krt13

Study: GSE70351
